Set: K562 UNC0631 100NM 24H
Species: Homo sapiens
Database: Enrichr library Sciplex Drug Perturbation Signatures 2025
Set type: genes differentially expressed after treatment with a drug or compound
Resource: https://jaspar.elixir.no/

Up-regulated or higher (500):
ABCA8, ABCC1, ABCC4, ACADM, ACBD3, ACBD6, ACIN1, ACTR3, ADAMTS14, ADGRB3, AFDN, AFF4, AFG2A, AGAP1, AGAP3, AGK, AGL, AGO4, AHCYL2, AHI1, AIG1, ANKRD13C, ANKRD17, ANKRD23, ANXA4,
AP3D1, ARCN1, ARHGAP24, ARHGAP6, ARL15, ARRB1, ASAH1, ASH1L, ASXL1, ASXL2, ATAD2, ATAD2B, ATG7, ATP11B, ATP1B3, ATP2A3, ATP8B2, AVL9, BAZ2B, BBX, BCAS3, BMP2K, BRIP1, BTAF1, BTBD7,
CALU, CAMKMT, CANX, CAPZA1, CARS1, CASP2, CBFA2T2, CBL, CCDC66, CCDC85C, CCDC91, CD53, CDC14A, CDK13, CELF2, CENPE, CEP104, CEP128, CEP192, CEP350, CEP57, CHPT1, CHST11, CLASP2, CLCN7,
CLIP1, CMC4, CMIP, CMSS1, CMTM8, CNOT1, COA1, COG6, COL6A3, COMMD10, COP1, COPB1, CPPED1, CPQ, CPSF7, CRADD, CREB3L2, CREB5, CREBBP, CRTC1, CRYZL1, CSNK2A2, CSTPP1, CTNNB1, CYRIB,
CYTH1, DAAM1, DARS1, DCAF7, DCP1A, DENND4A, DENND5A, DOCK8, DPEP2, DYM, EDEM3, EEF1D, EIF2AK1, EIF3H, EIF4E, EIF4G3, ELAVL1, ELP4, EMC3, ENOSF1, ENOX2, ENPP3, EP400, EPB41, EPM2AIP1,
EPPK1, EPS15L1, ESRRB, ESYT2, EVI5, EXD3, EXOC6B, FAM120B, FAM168B, FAM178B, FAM193B, FAM219A, FAM3C, FANCI, FBXL13, FBXO31, FBXO41, FBXO42, FBXW11, FCHSD2, FER, FHIT, FLNB, FLNC, FNBP1,
FNDC3A, FNDC3B, FOXK1, FRMD8, FUBP3, FYB1, G2E3, GAB2, GABRG3, GATAD2A, GBE1, GDNF, GEMIN5, GEN1, GFPT1, GGA2, GGNBP2, GIT2, GMEB1, GNGT1, GOLPH3, GOLPH3L, GON4L, GOSR1, GPANK1,
GPC5, GPSM2, GTPBP2, GYS1, HACE1, HADHA, HBA2, HBE1, HDAC1, HDAC4, HDDC2, HECTD1, HECTD4, HERC3, HERC4, HIC2, HIRA, HIVEP1, HM13, HPCAL1, HS2ST1, IDH1, IGF2BP3, ILRUN, INTS6,
INTS9, INVS, IRF2, IRF2BPL, ITCH, ITGA2B, ITGB1, ITPR2, ITSN2, KANSL3, KAT6B, KCMF1, KDELR2, KDM2A, KIAA0232, KIAA0586, KIAA1958, KIF13A, KIF14, KIF18A, KIF1B, KIF2A, KIF5B, KLHL20, KLHL5,
KSR1, LCORL, LIMA1, LIMD1, LMNB2, LMTK2, LOC112694756, LRRC61, LSM14A, LYN, MAML2, MAN1A1, MAP2K5, MAP3K5, MAPK6, MARK2, MAX, MBOAT2, MBTD1, MCUB, MED13L, MED15, MEF2A, METTL15, METTL8,
MFSD11, MICU1, MINDY3, MLXIP, MRPS15, MRPS25, MSI2, MUC19, MYL4, MYO16, MYO18B, MYO3B, MYO9B, N4BP2, N4BP2L2, NAA11, NAA50, NCAM2, NCKAP1L, NCOA1, NEB, NF1, NIBAN1, NIPBL, NIPSNAP2,
NMRAL1, NMT2, NOC2L, NOL10, NPTN, NR6A1, NRDC, NSD3, NSMAF, NUDCD3, NUP214, NUP54, OSBP, P4HA1, PAFAH1B2, PARP4, PCNT, PCSK6, PDIA3, PEAK1, PEX6, PFKFB4, PHACTR4, PHF14, PHF19,
PHF20, PHF21A, PICALM, PIGU, PIP4K2A, PITPNB, PJA2, PKP4, PLEKHA5, PMEPA1, POLR2B, POM121, PPA2, PPM1B, PPM1E, PPP1R12B, PPT1, PRAME, PRKCA, PRKCB, PRKN, PRKRIP1, PRRC2B, PSMD5, PTBP1,
PTH2R, PTPN2, PTPN7, PTPRJ, PUM2, QPCTL, QTMAN, RAB11FIP1, RAB23, RAB3GAP1, RAB6A, RABGAP1L, RAD51B, RALGAPA2, RAP1A, RAPGEF1, RAPGEF2, RBM26, RBM39, RBPJ, RERE, RHAG, RHOC, RHOH, RICTOR,
RMDN3, RNF130, ROCK1, RPL12, RPL13A, RPL15, RPRD2, RPS6KC1, RSRC1, RSRP1, RTN4, SAMD4B, SARS2, SBF2, SBNO1, SCAF8, SCN9A, SEL1L3, SERPINA2, SERTAD2, SF3B1, SF3B3, SGPP1, SIPA1L1, SIPA1L3,
SIRAL1, SLC25A12, SLC25A13, SLC30A7, SLC35D4, SLC39A14, SLC5A3, SLC7A5, SLCO2B1, SLTM, SMG7, SMIM12, SND1, SNX13, SNX29, SORCS1, SOS1, SPATS2, SPNS1, SPRED2, SRSF4, SSH2, STAT5B, STAU2, STIL,
STIM1, STK24, STRBP, STX12, SUMF1, SUPT3H, SUSD1, SYCP2L, TAC4, TACC3, TAF10, TAF4, TAOK3, TARS1, TAX1BP1, TBCA, TBK1, TBL1X, TBL1XR1, TCAIM, TEC, TERF2IP, TET2, TFPI, TFR2,
TFRC, TGFB1, TGFBR3, THOC1, TMEM156, TMEM164, TMEM167A, TMOD1, TNPO3, TNRC6A, TOP3B, TOR1B, TPX2, TRAK1, TRAPPC8, TRPS1, TRRAP, TSG101, TTBK2, TTC3, TXNL1, TXNRD2, TYW1B, UBAC2, UBAP1,
UBE2E1, UBE2H, UBE3C, UBE4A, UBR2, UBXN2A, UFD1, UNC13D, UQCRH, USP32, USP33, USP42, USP49, USP54, UTP18, VAC14, VASP, VAV1, VIRMA, VPS26A, VPS41, VPS53, VTA1, VWA8, WAC,
WASL, WDR26, WDR43, WDR70, WRN, WTAP, XKR3, XPR1, XRRA1, XXYLT1, YARS1, YIPF6, YWHAE, ZBTB35, ZCCHC7, ZFYVE9, ZHX3, ZNF100, ZNF2, ZNF407, ZNF445, ZNF518A, ZNF789, ZSWIM8, ZWILCH

Down-regulated or lower (500):
MBNL1, ZNF280B, UBR5, OSBPL9, PPIL2, RPS5, ACSS2, SLC2A1, NRIP1, ATP5MK, SMG1, LTBP1, RHBDD2, EIF2B3, ZDHHC5, RAP1B, HNRNPD, SLC25A37, ELOVL6, VIM, UBN2, INSIG1, JMJD1C, PPM1H, CHKA,
YWHAG, ANTXR2, HMGN1, SLC37A3, NEMP1, CENPC, IQGAP1, SSR1, TAOK1, MACF1, FDPS, DSTYK, RBM6, S100PBP, KTN1, LIN9, RAI1, ZFPM2, TMEM131L, MARK3, SFSWAP, LASP1, XPO1, PKM, MTCL2,
SEPTIN11, PPIG, WDFY3, MAU2, FAM20B, SIK3, TAF1, PFKFB3, SAMSN1, RPS18, TANK, MICU2, TULP4, KRIT1, CDC42BPA, TUT7, KIF13B, RPL39, GPBP1, YY1AP1, LMNA, MECR, PHF3, TRAPPC9, CSNK1A1,
LYPLA1, TOR1AIP2, PDS5A, PPP2R2D, ASPM, CD44, GDI2, MARCHF3, STXBP5, GFOD1, RPL30, CENPP, ACTR3B, RBBP4, NFAT5, TAF1D, NCKAP1, STX6, PTMA, SOD1, ADAM17, ABCB10, EML4, NFX1, ILF3,
ZNF41, NUCKS1, TXNRD1, PPP6R2, TET1, SRSF10, HACD3, ZNF451, PABPC1, RPS3, TOMM20, AHCYL1, XRCC5, RANBP10, SETD5, XIAP, SON, PPP4R3B, NSMCE2, COA7, HBG2, RPL28, ZNF609, HNRNPU, CAPRIN1,
PANK3, TMEM87A, NUP107, ATG10, GOLGB1, PSMD8, SF3B2, RDH10, USP34, ACTN4, CEP295, MXI1, EIF5B, ITGB3BP, NUP210, NSD2, SPIDR, USP7, ZNF586, CCDC6, KIAA0319L, BLM, EPC2, TOP2A, EIF3A,
CDC45, AP2M1, MCM10, SESN2, STMN1, SLC1A5, ATP6V0A1, WWC2, CFAP161, DNAJC6, BRAF, UBR1, GAPDH, CNST, INTS1, RAB10, MSMO1, GLUL, KPNB1, MCAM, CEMIP2, COX8A, MRPL13, LMAN2, MEIS2,
ZFR, ERP44, HEATR1, KNTC1, SLC25A21, SMAD3, PDE3B, RPL37A, LBR, RCC2, MMS22L, HSP90AA1, MINDY2, GLYR1, FAF1, LRBA, RPN2, TSR1, ZBTB38, FDFT1, SCAND3, ZC3HAV1, TSEN2, CTNNA1, LDLR,
MUSK, ANP32B, TAF4B, TRMT10B, DLG1, SEC31A, SPTBN1, CD151, CRPPA, REEP3, TARS2, BIRC6, PDSS2, PLCB1, MORF4L2, DFFA, CYB561, SRRM1, RPLP0, SPAST, RNGTT, RPL7, STAU1, UTP20, NUFIP2,
TPR, SCARB1, RANBP9, RNF168, POU6F2, CNOT10, CHD1, ZNF106, SGMS1, SREBF2, GPATCH2L, ECPAS, ORC5, ELAPOR2, UBE2Z, FAM13A, UBAP2L, ZC3H4, AHCTF1, DDOST, OGDH, WSB1, SNAP29, PI4KB, BPTF,
ZFAND3, UBN1, NUMB, HOOK3, PFN1, DNPEP, RTN3, TIMELESS, R3HDM1, RPL29, APTX, ACLY, CLIC1, YIF1B, SDCCAG8, AFG1L, TRIR, ANGPT1, HMGXB4, CNOT2, VOPP1, PRKCSH, GPBP1L1, XRCC4, DDX50,
KLHL22, PDXDC1, HMGA1, TPM3, REV3L, MBD5, DCHS2, IKZF1, NKTR, SORT1, ARF1, DNA2, GSR, HMMR, DNAJC10, RAB40C, SLC25A1, IPO7, ARID2, CPED1, CTSH, SMC1A, TIAM2, DEK, GABRE,
NPAT, UBE2R2, PHYKPL, HERC2, MTCL1, NAP1L4, TGOLN2, NVL, DNMT1, PIEZO1, LETMD1, ASAP1, AHNAK, CDK6, ENO1, TMEM245, HSF1, ABL1, TNFAIP8, KMT5A, MAGT1, GNAS, ZNF146, ARID1A, MTOR,
IARS2, ALMS1, CNOT6L, FAM117A, NCAPG2, RPS19, RANBP1, SCLT1, VCL, UQCC5, NAE1, CALR, BAZ1A, TUBA1B, THOC2, USP22, NAV1, IL10RB, SMARCAD1, ARID4B, NSD1, YWHAB, SLC19A1, NETO2, SLC6A6,
HSPB1, AFF1, AKAP9, LRP12, PARK7, ASH2L, SCD, PRKAR2B, CYBRD1, H2AC6, SLC38A1, ST3GAL3, MAP2K1, HCFC1, YES1, KLHDC10, ARHGAP21, CUL2, PPP1CB, MLLT10, DYNC1H1, MCM7, DCAF10, TMEM41B, EIF4G1,
LATS1, CELF1, HNRNPR, CENPF, POLA1, CMBL, XRCC2, ANKRD11, FUS, TFF1, CSE1L, DNAH14, RNF41, RBM15, FLNA, MRTFB, PSMA1, NEK7, AP1G1, STT3A, UBL4A, SRSF3, ACACA, AOPEP, TBCK,
ATP2B1, TCF12, ECHDC1, CDK17, SLC25A25, PRKX, LARS2, RCL1, ARHGEF7, MAST2, NCEH1, SFTPA2, RBL1, MICAL3, ZFYVE28, SFXN5, GRIN2D, LDHA, TENM1, MOB3B, CLTC, PRMT3, ZRANB3, ECM1, VDAC2,
DNAJB6, VRK1, PCSK7, BST2, GDA, TFDP2, RC3H2, ADAT2, MYO1D, TPP2, TRIM24, NCOA2, ATAD3B, MAP3K14, KANSL1, EYA3, BCL2L1, PPP2R5A, MDC1, ANK3, EFTUD2, EXOC4, MICAL2, VKORC1L1, LMBR1,
OCIAD1, DIP2B, RARS1, HEATR5B, NIN, G3BP1, MARCHF6, KAT2B, BRCA1, CTBP2, EIF5, PIK3CB, PRKAR2A, PTP4A2, SMARCA2, RO60, REST, UBE2G1, HMGCS1, TCERG1, WWOX, SCFD2, ELF2, MTG2, NT5C3A,
TNIK, PPM1G, MRPS35, HNRNPUL1, TMEM242, RFX2, SETD2, HSP90B1, PPIP5K2, DDHD2, GSTO1, UBE2K, RALGAPB, RBMX, IPO9, SERF2, DENR, TMEM41A, CDKAL1, SELENOF, RPL11, ERI3, CST3, PRRC2C, SLC16A1
